Set: Insoluble Brain Proteome Of WT And HD R6/2 Mice PMID29166617
Species: Homo sapiens
Database: Enrichr library HDSigDB Human 2021
Study: PMID:29166617
Set type: gene signatures collected for Huntington's disease research
Resource: https://www.hdinhd.org/

Genes (1372):
HSPH1, CACNG8, PIP4P2, GPD1, ANKRD17, GNAZ, AFF4, SV2A, EIF3CL, RRBP1, HACD2, DHX15, EIF4G1, MTSS2, TMEM43, GSK3B, TRIP12, NUMA1, ATP2B1, LLGL1, MTCL2, ACTR1B, MICAL3, H1-10, UBE2NL,
PPP3CA, BIN1, INF2, TENM2, SRSF11, THY1, PARP1, MLC1, CTNNB1, UTP14C, TOMM34, HECTD4, PDAP1, EML1, ANXA7, TUBB2B, FYN, TCOF1, DLG3, REPS1, FIS1, SRP68, CDK13, SUN2, DDX5,
HDAC2, RPL8, AGPAT3, LAMB1, SHANK3, TPTEP2-CSNK1E, PLP1, CSE1L, TRIM2, PLPPR4, CNTN1, FGG, PRKAR2B, INPP5A, HSP90AB1, SEPTIN6, MAPK3, RBM14-RBM4, VARS1, LCMT2, KCND2, TLN1, MYO5A, SYT2, CYB5R3,
SIRT2, HNRNPM, DSP, RABL6, GRM5, DHX30, SHISA6, NIPA1, CBX5, SCAF4, IL1RAP, AKAP5, SPRED1, LYST, ATP6V1H, CIC, STX12, MTA2, IRF2BPL, RPS12, CAMK2B, U2AF2, PRKCG, COL1A1, HSPA9,
CNKSR2, ZMYND11, MACROH2A2, PA2G4, HCFC1, HNRNPU, RIMS1, POLR1F, ABHD16A, DDX1, HMGB1, PRPF3, RSRC2, TRIM46, ENDOD1, PHYHIPL, CHD8, SARNP, RTN3, PTGES3, GABBR2, SYN1, U2SURP, KLC2, EIF4G2,
CEND1, TNC, RPL7, WBP4, DYSF, DNAJC2, CDK11A, WASF1, ANK2, WDR44, RCAN1, ALDOB, KHSRP, NFASC, GLUL, TSGA10, CPNE6, ADNP, SRSF2, MYO1D, ATP2B4, PSIP1, NDUFS7, COL5A2, SYNPO,
BUD13, SLC4A3, PLLP, EVI5L, ARHGEF7, NBEA, HSD17B12, RPS25, PRKCA, SSB, CFL1, TSG101, XPO7, SRP72, COPA, AGFG1, TUB, DOCK9, HNRNPA2B1, NUCKS1, RPL28, PDHB, AHCYL1, ATP2B2, YTHDC1,
NPEPPS, LUZP1, BAIAP2, DCTN1, XRN1, DIP2A, DIP2B, ARGLU1, PRKCB, MAPK10, TGM2, SYNGAP1, MAPK1, ARHGAP1, PURB, ABL2, PPFIA3, STXBP5, SLC25A4, CAPZB, PES1, H2AX, NDUFS1, FNBP1, VAMP2,
SLC25A1, EPB41L1, QARS1, CANX, PPP1R9B, HSP90AA4P, SEC63, IQSEC1, PIP5K1C, IGSF8, GTF2I, STT3B, OTUD7A, NDUFA10, PDHA2, PHACTR1, RPS4X, HSPA2, MDH2, UQCRFS1, KIAA1549L, CTNNA2, SPTB, RETREG3, TBC1D10B,
EEF1A1, ATP1B1, HECW1, DDX39B, SPCS2, OSBP, AHCYL2, EIF3E, RBMX2, RPS23, DGKZ, NPM1, GTF2F1, KIF3A, DLG1, ANKRD63, RPS16, SLC1A2, MTHFD1, MBD3, AKAP9, TEX2, KRI1, EIF4A3, MAP7D2,
DNAJC13, PGP, HNRNPL, MOBP, ABCB7, AHI1, VAPA, BRK1, UPF3B, DOCK10, ARHGAP23, ARL6IP4, PRRC2B, WASL, MTOR, BRSK1, SPEG, SOD1, TPI1, PRKCE, CSTF3, RAB11FIP5, ATP1A3, CLASP1, PURA,
CALCOCO1, NSF, H2AC8, CCT4, GBE1, ELOA, TRIO, NEFH, HNRNPLL, OGDHL, TTBK1, CCT6A, EML6, RMDN3, AP1G1, CRACDL, KIF5B, RAB35, EIF5A2, HADHA, HDGFL2, RTN1, RTF1, LINGO1, ALB,
SRGAP3, UBA52, CYFIP2, AP3B2, PTMA, CWC22, MARS1, EIF2B5, PPP2R5D, WIZ, MBP, SNAP91, AHCY, RPS8, GPR158, PIK3R4, NAV3, PKP4, ADCY5, GLCCI1, GNG5, ARFGAP1, ITPKA, WASF3, TMEM229A,
SORBS1, PLEC, MRI1, RAPH1, UBR4, NEMF, FBXO41, SLC12A2, REPS2, CHD2, TUBA1A, RPS6KA5, GRIP1, STX1B, STX7, CHMP3, DNAJA2, SIPA1L1, SCAMP5, FYTTD1, SMARCC2, PPP4R4, CDK14, PHIP, SRSF7,
PLCL2, SUGP2, ABCE1, PRICKLE1, DNM3, SUGT1, APOOL, GPD2, RAPGEF2, EEF1A1P5, CCT3, GOLT1B, RPS27A, ATP6V1B2, NUDT21, DMXL2, RAB3A, DECR1, RPL35A, ADD3, TOP2B, HNRNPA1L2, MATR3, HACD3, SEPTIN3,
KCNQ2, CAMK2D, H2AC4, RUVBL2, SYNGR3, UNC13A, THRAP3, MTA1, IQSEC3, KIF5C, AP2A2, SLC3A2, PFN2, AP2S1, KIAA1671, RAB21, GPRIN3, ZNF512, YWHAB, LAMA1, HNRNPCL1, TECR, RPL6, GNAO1, ARHGAP33,
BCR, LRRC7, CTNND1, U2AF1, ATP6V1C1, CYFIP1, TMPO, ACAT1, PRXL2A, GOT2, EHD1, DLG2, GPATCH8, SCAF11, RBMX, LRRC59, EPB41, RPL11, SFPQ, MAST1, CARS1, RAN, FOXK1, LAMA3, KIAA0513,
CASKIN1, SRRM2, CDK12, SMARCA4, FARP1, RPS26, RBM15, MAP1B, DPYSL2, MYO1B, EIF5A, WDR83OS, RPL4, RAB1A, PNMA8B, HK1, PRPF8, RIN1, RPL19, ELFN2, NEURL1, CUL5, RBM25, ADAM22, SRCIN1,
SYP, TERF2, ELMO2, RAB8A, SNX12, COL12A1, HSPA1A, RCC2, AP2B1, RAC1, BOD1L1, AAK1, GNB1, SORBS2, KHDRBS1, DBN1, UQCRFS1P1, MINK1, PHF2, SCN2A, PGAM4, TAOK1, SGIP1, PPME1, RTCB,
TRA2A, SMC3, HNRNPA1L3, OSBPL3, LETM1, LRRC47, PRRT2, VDAC2, MYO9A, RPS3A, RPS26P11, LDHA, NHSL2, CHERP, VCPIP1, RPS24, RNF2, ATP5F1B, NAT10, RPL24, EIF5AL1, ARMCX2, SUMO2, EP400, OLA1,
COL4A2, PC, AP1B1, HEPACAM, ACTC1, ZRANB2, PDS5B, PAICS, ADRM1, MYH9, CDC40, GPM6B, TNIK, GNG5B, GLS, DDX56, SEC24B, CSNK1A1, UTP14A, GABRA1, MAP1A, TUBB4A, CDC42BPA, H2AZ2, DAAM1,
IDH3B, SRSF4, KIAA1217, MAGED2, SEPTIN8, TLN2, RPL29, RELCH, KIF21A, RASIP1, H1-1, GRK5, SLC25A27, RNF103-CHMP3, SPTBN4, RPL36A, STON2, STMN1, INPP4A, HNRNPA3, RAB14, PPP1R12A, RPL21, BCAP29, KSR1,
KCNQ3, ABCF2-H2BK1, CHMP4BP1, YWHAE, GTPBP4, SRSF6, COL1A2, SRRT, LAMA2, WBP11, DLG4, STMN3, SPECC1, LRP1, PPFIA1, YWHAH, RPS15A, H1-3, ANK1, EIF2S3, MYO1C, ITSN1, DLD, MECP2, HOMER1,
PLCB4, RNF126, ZZEF1, UBXN6, GSPT1, GLUD1, GSK3A, ITPR1, BRD3, DIAPH2, NDUFA2, GDAP1, C2CD4C, ZC3H4, RPS18, TCEA1, ACTG1, SLC25A3, HBA1, GATAD2B, AARS1, HIP1R, LENG8, TOMM70, JMY,
ABR, PNN, HIVEP2, RBM22, GFAP, FLII, MRAS, PTBP1, SRGAP2, SON, CKAP5, SYNE1, HTT, RPS14, STXBP1, ARHGAP26, KMT2A, ATXN2L, KRT8, RPL36AL, RPL18A, PITPNM2, NDUFA7, AGAP2, MACROD2,
HSPA12A, CCDC88A, ABLIM3, RBM26, SEC62, SPEN, PPP1R21, PABPC3, MARK2, DHX29, ZC3H14, PDE4D, PCLO, ALDOC, PDCD5, FLNA, ALDOA, CAVIN2, DKC1, PHF3, NDRG4, MT-CO2, GRIN2B, FIP1L1, PLXNA1,
LMF2, EPB41L3, AFDN, CAMKV, PYGM, LSAMP, DNM2, ATP2B3, HDGF, FSD1, MAPK8IP3, PLEKHA6, RPS19, EIF4A1, HMGXB3, COPS5, UBTF, SGSM1, DGKQ, H3C15, NMT1, JMJD1C, LAMA4, SBF1, RPL27,
CLDN11, PDHA1, PKM, BAZ1B, GNB2, CACNB3, VPS52, THOC2, ILDR2, RRP1, SDHA, ATRX, EXOC1, G3BP2, PDIA4, PRKRIP1, EEF1G, PRKACB, SEPTIN7, RPL26, H3C14, RPL37A, RPL17, BDH1, IPO9,
CENPV, CAMK2G, ARF3, OGDH, PPP1R14C, OXR1, MRPL2, GAPDH, ROGDI, DIP2C, PRPF40B, RACK1, SMARCA2, H1-0, ATP1A1, CPSF6, HNRNPA1, SEPTIN5, ANKS1B, AHNAK, SEPTIN14, PRKACA, ZC2HC1A, SNX3, TJP2,
SH3BGRL3, RPS5, ATP5F1C, MYOF, SAMM50, FAU, ZNF598, NUP153, DLST, PGAM2, HP1BP3, AMER2, GNAS, KSR2, TPM1, FKBP8, ACIN1, DCAF5, SLC25A11, ERC2, EIF4G3, JPH4, PRPF38B, PRRC2A, RPL23A,
FXYD7, LMNB1, PLCH2, FKBP3, ANXA6, IPCEF1, EEF1A2, VIPAS39, SHFL, SLC25A12, VPS13C, SRC, SUPT16H, RBM28, ARF5, EIF3A, DDX3X, RPS9, TJP1, SLTM, CHMP4B, JAKMIP3, PACS1, DDX17, DPYSL5,
MAST3, CKB, OPA1, LONP1, ANXA2, DDX21, PCYT1A, ZC3H18, PDZD4, DPYSL3, DNM1, CDKL5, CACNB4, DOCK4, PRRC2C, PIP4K2A, SEC22B, TCP1, SNRNP200, ABCF1, CCDC6, SF3B2, SCAF1, HBA2, ARFGEF2,
HADHB, KCNMA1, NEDD4, ANXA2P2, LUC7L3, RASAL1, RPS13, CYCS, NACAD, RPL27A, CACNA1B, GRIN1, AP2A1, DLGAP4, ZMYND8, BCLAF1, UBA1, GRIN2A, SYNGR1, CROCC, SHISA7, APC, ZNF687, CPSF7, PRICKLE2,
DMD, TRAPPC8, DLGAP1, SRPRA, ARHGAP32, GNAI2, LMNA, TRAF3, PHB2, PGAM1, SYT7, PFKP, ERMN, EIF2S1, BCAP31, CC2D1A, JPH3, IGSF9B, SPTBN1, H1-2, ATP5PO, LUC7L2, MAP2, TATDN2, PLCL1,
EEF1E1, MYH11, LZTS1, ATP2A2, LSM14B, INA, PPP1R9A, ADCY9, EIF5, TANC2, SH3PXD2A, ACSL6, ARF1, VPS35, PITPNM1, DMXL1, RPL36, NDUFA6, EMC4, CAPN5, INPP5J, PRPF31, PTPN11, MTDH, PHGDH,
PI4KA, PGD, MAPT, DDX46, DMTN, FMN2, FBN1, SGPL1, RPL10A, PACS2, KIF3B, PSD, CHMP1A, DDX24, DYNC1H1, HIRIP3, UNC13C, PALM2AKAP2, AJM1, RAPGEF4, AGK, HNRNPCL4, ATP6V1G2, LAMB2, PACSIN1,
GAPDHS, HDLBP, RPL13, TIAM1, CPNE5, RPL18, TAOK2, MCTP1, PDCD6IP, SNRNP70, COL4A1, HSPA8, UBB, MADD, ATP1A2, SHANK2, WASHC4, CDK9, PPFIA2, RBX1, CTTN, VDAC1, PFKL, COL6A3, PGK1,
TUFM, ATP9A, SRP19, EIF2S2, FN1, RAB3B, HSP90B1, CCT2, KCTD16, NCAM1, EXOC4, HNRNPUL2, CHTOP, HSPD1, SEPTIN11, TARS3, ARHGAP39, BRD2, GRIA2, CNN3, COIL, MYCBP2, RASA3, TUBA1C, RBM14,
IWS1, PBRM1, PTCD3, BPTF, SLC25A5, PCBP1, HUWE1, SEPTIN1, ESYT2, SLC25A22, SSRP1, RAB10, GPRIN1, AP2M1, ABI1, PALM, SLC25A25, CTNND2, MAP4, NEGR1, FAM120A, KTN1, CUL3, CACNA1A, PSME3IP1,
CNP, DARS1, GLUD2, RPL3, CASK, RPL10L, CEP170, ATP6V1E1, LUC7L, RPS2, GRID2IP, DDX23, PLCB1, TUBB4B, TMCC2, SMC1A, PBXIP1, FARSB, PDCD11, H1-4, ASAP2, RNPS1, CACNA1E, RPL5, NID2,
H3C2, GNG2, TMEM47, PUF60, UQCRC2, UBC, SIK3, PSMC5, KIAA1549, CAMK4, ATL1, CAMK2A, CHMP1B2P, YWHAZ, DNM1L, KIAA1143, DDX50, RNPC3, SNAP25, VAMP1, SF3B1, NOLC1, CLASP2, SEPTIN9, NF1,
SCAI, NONO, NACA, SRSF1, PCDH9, DST, KRAS, HDGFL3, ARHGAP5, NUCLEOLIN, SPTBN2, SFXN5, DEK, HECW2, CLTC, GRM1, DNAJA1, DLGAP3, NCOR1, GNG7, LARP7, CAMSAP3, TUBA1B, HNRNPR, DLGAP2,
HSP90AB3P, MAP4K4, MYH10, SURF6, PPP2R1A, ANK3, BEGAIN, RALY, PFKM, CDC42BPB, GNL1, IMPACT, RPL14, CALM1, AIMP2, NRBP2, STXBP5L, VAPB, EIF2S3B, ACO2, RANBP3, HSP90AA1, MYO18A, HNRNPUL1, RPL26L1,
H2AZ1, AIFM1, SMPD3, RAB11FIP2, PPIA, CHD4, ZBTB47, SRRM4, MOG, PDIA3, HSPA1B, PSD3, RRP15, INPP5E, TUBB2A, LBR, MAP1S, SNU13, SYNJ1, SUB1, MARK1, TUBB, DAB2IP, DIDO1, ARHGEF2,
ARHGEF33, LPGAT1, MAP9, H2AC12, ATP5MF, FAF2, CCT8, PDS5A, ATL2, IDH1, TARDBP, MACROH2A1, CADPS, ZNF638, LARP1, SPATS2L, EIF3C, GCN1, NTM, ACTA2, ATP8A1, SYN3, BTBD8, STX1A, GRAMD1B,
NIFK, ATP5F1A, LDHB, NDRG2, MPRIP, CORO2B, NDUFA9, CAP1, CLINT1, MAST4, ADD2, CAMSAP1, AIMP1, RAP1GAP, CSNK1D, PRP4K, ACTA1, ENO1, DBNL, SND1, TOLLIP, H1-5, PPP3CB, DPYSL4, RPS7,
NEFL, JCAD, TFIP11, TUBB3, MTCL1, OSBPL6, ROCK2, CHMP1B, GCLM, H3C13, MYH14, CS, PCDH1, OSBPL8, SRPK2, HNRNPK, PRKAR1A, NCAM2, TENM4, RPS11, CEP170B, COTL1, CDC42EP4, SEPTIN4, ATP6V0A1,
JPH1, NIPBL, KCMF1, SYT1, ABCF2, EIF2A, IQSEC2, YARS1, MIGA1, POLD3, RPL37AP8, MSN, FGA, ITSN2, GDI2, HNRNPCL2, LAMA5, CHMP2B, RPS3, RBM39, DCLK1, BRSK2, REEP2, TUBA4A, PCF11,
PCNT, PTBP2, TOP1, LMTK3, BSN, INPP5F, LAMC1, USP15, ACLY, FLOT1, BRD4, KIF1A, DIRAS2, MAPRE3, H2AC7, SRSF3, PRDX2, WNK1, G6PD, ATP5PB, SASH1, SART1, MFAP1, YWHAG, DYNC1LI2,
COL6A2, SERBP1, WDR7, BIN2, GSTP1, BCAS1, SFR1, LGI1, RPL32, ADD1, MPP2, SMARCA5, WDR37, EZR, UBE2N, INTS3, HSPA4, NAA38, EPRS1, COL6A1, PHF6, HSPA5, CERS1, SUCLG1, AUH,
NID1, UBXN4, RAB2A, AGRN, MAP2K7, TRA2B, SYT5, DYNC1I2, EEF2, TUBAL3, MTCH1, DDX3Y, RAB3GAP1, MARCKS, GAP43, CAMSAP2, PTMS, MAP3K10, NAV1, AHDC1, NOP56, IARS1, SRRM1, SLC4A4, ZCCHC17,
STIP1, RAP1GAP2, USP14, ACTG2, RALBP1, FAM171B, RPN1, NCKAP1, MARCKSL1, OTUB1, MAP6, NCOR2, CLIP2, CAND1, METAP2, LEMD3, SNPH, ZBTB38, CIT, VPS4A, RPL13A, BASP1, RPL15, SAFB, HSP90B2P,
RPH3A, SCCPDH, KARS1, SPTAN1, SFXN3, EIF3D, CFL2, ACOT13, YLPM1, RPL31, AP3D1, MAL2, RIMS2, SUCLA2, EHMT1, MACF1, FAM120C, ATG9A, LARP4B, MICOS10, THUMPD1, CACNB2, ABCB8, NMT2, CCAR1,
SHANK1, DNAJC6, PABPC1, EIF5B, FRMPD4, RNF113A, RPS6, CDK11B, PHLDB1, ILF3, FASN, MAGI3, PPP1CB, CSNK1E, MAP7D1, DHX9, CADPS2, TPPP, CCDC177, EPB41L2, EIF4B, SF3B4, HNRNPC, GNA11, UBE2D3,
RBM10, VIM, CRMP1, NEFM, FHIP1B, CHMP6, NOP58, RPL7A, ETFA, CCSAP, HMGA1, KIF2A, SIPA1L2, AKAP12, HSPG2, ARHGAP21, RAP1A, PGBD5, IMMT, SYN2, C2CD2L, CNOT1
